Organism: Homo sapiens
Source: Harmonizome dataset CM4AI KOLF21J CRISPRi Gene Perturbation Atlas
Set type: gene perturbation
Association: gene-gene perturbation associations by differential expression of gene A following perturbation of gene B
Measurement: gene expression by RNA-seq

Increased expression (335):
DCLRE1B, MITF, SERP2, C1orf226, H1-1, ANGPTL4, DNAH8, SH2D6, SERF1B, SNX16, BCAN, HSPA12B, MAP4K1, PRPH2, SLC1A2, ACVR1C, CD37, RPUSD1, FGF18, ZNF584, PLEKHG6, FAM47E, RAB33A, PLAT, TULP1,
PLCE1, SYNM, OVCH2, BEGAIN, C7orf78, MCAM, LEFTY1, ENO4, ESR2, INHBA, SMS, BMAL2, EBPL, HMGCS1, GNLY, CR1, FGD3, CD69, WDR81, ZNF491, ZNF492, NPPC, OXCT2, IKBKB, ZNF324,
HTR6, FAM229A, CLEC12A, TMEM82, HRH1, ZBTB32, CRYAB, ENPP2, ENPP6, ABCC9, INHBC, F2, DAB2IP, BTN3A3, HEATR9, CABP4, SH3RF2, GFI1, AZGP1, SERF1A, TRIM72, FAM131A, UQCRHL, FSD2, LILRB3,
SPIDR, DSG3, AADACL3, RASA4B, H2BC7, NUDT17, TRIM17, DNASE1L3, ZFP57, PDIA6, GFRA3, FGFR3, CCDC63, ADGB, KCNB1, SLC4A9, SLC5A10, SH3BP5L, PIGZ, SLC60A1, PSPN, TMOD4, DDC, ALX3, MYH3,
PLN, PLCZ1, SLC2A7, LPIN3, SRPK3, MIOS, EMILIN2, ZNF446, PCP4L1, GPR37L1, COL13A1, CNTN6, NIPSNAP2, STING1, KIF1C-AS1, SYT15B, SHISAL2A, SMIM31, H2AC4, H2AC16, RNF227, PIERCE2, MINAR1, GK3, MATCAP2,
PLAAT4, TMEM275, SMIM41, NTAQ1, CCDC9B, CARMIL2, CNTN3, ASIC1, TIMD4, SLC22A25, CALCA, GOLGA6L4, TNFRSF19, SVEP1, OR1F1, GNAI1, PEX6, PCDHA1, ACTL8, ZNF436, COX7A1, OR2A1, OR2A25, SPDYE6, ZNF99,
TAOK1, FAM178B, PTP4A1, BLNK, RGS20, BARX1, OPLAH, PRR4, C1QL1, RUNX3, SH3TC2, PDE1A, LEF1, SGSM1, HAP1, OR2A14, MEX3B, ZIC3, OR2AT4, C10orf67, ANGPT4, RPA4, SPINK9, CHID1, PTRH1,
CD53, CDH15, CBX4, CYS1, KCTD21, DRD3, PCDHGA8, TMEM139, ZC3HC1, OR2F1, ISLR, IL19, F2RL2, LAIR1, ANKRD63, NPPA, CCDC152, ACRV1, GAB3, RAD21L1, NOG, PAMR1, RAB40B, STT3A, NLRC4,
DDX60, CERS3, ZNF541, BTNL9, FAM222A, IL1A, PCDH17, PCDH12, C1orf105, RASA4, DAGLA, BPNT1, OPTC, HLA-DMB, CCNA1, LMX1B, CEND1, DRC1, LIF, PPP3CA, SLC36A2, GALNTL5, CFI, KCTD19, SLC25A30,
IGSF10, ACY1, ALS2CL, CHST1, FBXO43, ZFP92, ZNF843, RBM20, WDR91, FERMT3, DLX2, NT5C1B, CTSF, NOBOX, MYH7B, CCNI2, CHST5, ATMIN, DSPP, KRTAP13-4, ALDH1A1, SUCO, PITX3, GLB1L, KIF12,
GPR171, TNMD, SHISA3, TNS2, RHOB, IFITM10, SLX1A, SMG6, GPR78, SAXO2, ACRBP, NPIPA5, SPINK14, BRICD5, MMP23B, BFSP1, TPCN2, MPZ, OVCH1, ZNF879, LDHC, MYL5, HARBI1, SLC10A4, TECTA,
CAMK1G, THEM6, OR2H2, NBPF8, ZNF211, ABCA13, RGN, TULP2, CHRFAM7A, WDFY4, FZD9, PHOSPHO1, MAPK11, RAB3IL1, C3orf49, CD177, OR3A2, PRSS51, TMEM150B, AMER2, FUT6, USP30, TESK1, DUSP28, KCNJ11,
MBOAT1, FGF16, KCTD11, STAB1, PXT1, FUT4, RAB42, PHF11, GRN, FKBP1B, UBE2Q1, FAM217B, APEX1, DAB1, YJU2B, LOC728743, IDI1, MAT2B, RTF2, NT5C, SNAPC2, NCOA4, TACR1, PTPN4, ILRUN,
G6PD, SOHLH2, MLLT1, ZBTB25, HCFC1R1, CDK2, FBXO24, MRPL14, MFGE8, TCEAL3

Decreased expression (174):
TMEM150C, CCDC61, XAB2, ZNF543, NBPF3, NRK, CPNE2, RECQL4, KLHL9, TXNL4B, PLA2R1, C14orf39, DENR, TCF7L1, LRRTM3, TPRA1, TFAP2C, MYRFL, ZNF692, HYDIN, EXOSC5, NRDE2, SLC24A1, FAAP100, MAD2L1BP,
PLAG1, LRFN4, COX17, EVA1C, DSG2, EFHD2, TMX2, SOX15, VIPAS39, LHCGR, TRIM36, ABCC2, ZBTB47, RPS6KA4, PPP2R3A, ZNF646, USP54, ARHGEF10, RET, COA4, CSMD2, DCUN1D1, AKR1C1, OSBPL7, TMEM171,
FCGBP, ARHGDIA, FRMD5, CNIH2, SH2D2A, LDB2, DPY19L2, SPTAN1, ELAPOR1, LNPK, EOLA2, H2AJ, CFAP418, POU2AF3, NTMT2, CENPVL3, SLC61A1, TBC1D2, ZNF687, ZRANB2, PCDHB16, SERTAD4, RETREG1, FAM43A, CALCR,
OR51B5, ACP5, ERRFI1, MC1R, GMPR, C2CD5, DENND3, STARD8, BKGD, SYNDIG1L, DLL3, LRRN2, FZD4, GABPB1, ZNF335, FRS3, TOM1L2, DGAT2, ARHGAP24, LRP8, CHST15, TAF5, TMEM130, ADCY7, PABPC4L,
C3orf18, RAP1GAP, ZNF628, NPIPB15, HS3ST3A1, ZNF114, PLA2G4A, ZC3H12A, ERCC6L, SDR42E2, XRCC5, SGCB, ZNF263, ZNF268, BOC, STK33, CLEC16A, GYS1, CAND2, SLC37A4, TFR2, ZNF213, EFCAB10, CCDC160, NUP62,
MYOZ3, MAFK, RMND5A, CALN1, PROCA1, TPST1, BCL2, CBLL1, ZNF317, ZDHHC24, TRIO, TMEM51, TRAF3, EIF4E2, ATG2B, GPR82, GJC3, TMPRSS9, EFNB1, KCNJ12, DHX58, MRM1, ACOT2, SLC30A8, SLC51A,
SLC29A4, CA10, HDAC10, METTL24, TPH2, KCNAB3, DNAH7, RUBCN, PLEKHF2, GSDME, ARL6IP4, HDHD2, GEMIN8, GPRC5B, GINS1, FBXO25, SRSF5, NEK9, KITLG, ZFP1, CKAP2L, ADD1, SPATA6L, CAPRIN2

Set: FDFT1
farnesyl-diphosphate farnesyltransferase 1. This gene encodes a membrane-associated enzyme located at a branch point in the mevalonate pathway. The encoded protein is the first specific enzyme in cholesterol biosynthesis, catalyzing the dimerization of two molecules of farnesyl diphosphate in a two-step reaction to form squalene. [provided by RefSeq, Jul 2008] (NCBI Entrez Gene Database, 2222)
